# Capivasertib_SNU-423

Organism: Homo sapiens
Source: Harmonizome dataset Tahoe Therapeutics Tahoe 100M Perturbation Atlas
Set type: drug perturbation
Association: gene-drug perturbation associations by differential expression of gene following drug perturbation
Measurement: gene expression by RNA-seq

Capivasertib perturbation in SNU-423 cell line (Tahoe Therapeutics)

Increased expression (100):
- NAV2 (neuron navigator 2)
- MYH9 (myosin heavy chain 9)
- HIVEP2 (HIVEP zinc finger 2)
- TRIO (trio Rho guanine nucleotide exchange factor)
- MSN (moesin)
- PPARD (peroxisome proliferator activated receptor delta)
- SMAD3 (SMAD family member 3)
- ZMIZ1 (zinc finger MIZ-type containing 1)
- UGCG (UDP-glucose ceramide glucosyltransferase)
- EEF2 (eukaryotic translation elongation factor 2)
- TENT5A (terminal nucleotidyltransferase 5A)
- PABPC1 (poly(A) binding protein cytoplasmic 1)
- SPARC (secreted protein acidic and cysteine rich)
- FNDC3B (fibronectin type III domain containing 3B)
- UBA6 (ubiquitin like modifier activating enzyme 6)
- APLP2 (amyloid beta precursor like protein 2)
- JMJD1C (jumonji domain containing 1C)
- SDC4 (syndecan 4)
- FLNA (filamin A)
- VEGFA (vascular endothelial growth factor A)
- FHIP1A (FHF complex subunit HOOK interacting protein 1A)
- SPSB1 (splA/ryanodine receptor domain and SOCS box containing 1)
- NOTCH2 (notch receptor 2)
- HELZ (helicase with zinc finger)
- EEF1A1 (eukaryotic translation elongation factor 1 alpha 1)
- IGFN1 (immunoglobulin like and fibronectin type III domain containing 1)
- FMNL2 (formin like 2)
- CDK19 (cyclin dependent kinase 19)
- NEDD4L (NEDD4 like E3 ubiquitin protein ligase)
- RBCK1 (RANBP2-type and C3HC4-type zinc finger containing 1)
- HDAC9 (histone deacetylase 9)
- RPS2 (ribosomal protein S2)
- ATP2B4 (ATPase plasma membrane Ca2+ transporting 4)
- TIMP2 (TIMP metallopeptidase inhibitor 2)
- TSC22D2 (TSC22 domain family member 2)
- POLR2A (RNA polymerase II subunit A)
- SHB (SH2 domain containing adaptor protein B)
- NT5C2 (5'-nucleotidase, cytosolic II)
- ITPR3 (inositol 1,4,5-trisphosphate receptor type 3)
- UBE2H (ubiquitin conjugating enzyme E2 H)
- BRD2 (bromodomain containing 2)
- DSCAM (DS cell adhesion molecule)
- FLNB (filamin B)
- AKAP13 (A-kinase anchoring protein 13)
- SLCO4A1 (solute carrier organic anion transporter family member 4A1)
- ZNF292 (zinc finger protein 292)
- PPFIBP1 (PPFIB scaffold protein 1)
- TGFBI (transforming growth factor beta induced)
- RPL3 (ribosomal protein L3)
- ABCA5 (ATP binding cassette subfamily A member 5)
- RPL27 (ribosomal protein L27)
- ESYT2 (extended synaptotagmin 2)
- MYOF (myoferlin)
- NONO (non-POU domain containing octamer binding)
- FAM219A (family with sequence similarity 219 member A)
- NRIP1 (nuclear receptor interacting protein 1)
- GALNT2 (polypeptide N-acetylgalactosaminyltransferase 2)
- SRRM2 (serine/arginine repetitive matrix 2)
- ABTB2 (ankyrin repeat and BTB domain containing 2)
- CTNNB1 (catenin beta 1)
- SPAG9 (sperm associated antigen 9)
- HSPA8 (heat shock protein family A (Hsp70) member 8)
- SYNJ2 (synaptojanin 2)
- USP9X (ubiquitin specific peptidase 9 X-linked)
- PFKFB3 (6-phosphofructo-2-kinase/fructose-2,6-biphosphatase 3)
- TNIP1 (TNFAIP3 interacting protein 1)
- ZNRF1 (zinc and ring finger 1)
- COL6A3 (collagen type VI alpha 3 chain)
- FOXO3 (forkhead box O3)
- PCBP2 (poly(rC) binding protein 2)
- OGA (O-GlcNAcase)
- KDM2A (lysine demethylase 2A)
- TGM2 (transglutaminase 2)
- IRAK2 (interleukin 1 receptor associated kinase 2)
- KDM6A (lysine demethylase 6A)
- CD59 (CD59 molecule (CD59 blood group))
- ARRDC3 (arrestin domain containing 3)
- STAT3 (signal transducer and activator of transcription 3)
- TAPBP (TAP binding protein)
- ANO6 (anoctamin 6)
- APP (amyloid beta precursor protein)
- PTBP3 (polypyrimidine tract binding protein 3)
- DUSP10 (dual specificity phosphatase 10)
- NDRG1 (N-myc downstream regulated 1)
- GSK3B (glycogen synthase kinase 3 beta)
- UBE2E1 (ubiquitin conjugating enzyme E2 E1)
- FNIP1 (folliculin interacting protein 1)
- CABIN1 (calcineurin binding protein 1)
- USP47 (ubiquitin specific peptidase 47)
- AGRN (agrin)
- UBR2 (ubiquitin protein ligase E3 component n-recognin 2)
- SLC25A26 (solute carrier family 25 member 26)
- MIDEAS (mitotic deacetylase associated SANT domain protein)
- HUWE1 (HECT, UBA and WWE domain containing E3 ubiquitin protein ligase 1)
- GLS2 (glutaminase 2)
- PICALM (phosphatidylinositol binding clathrin assembly protein)
- RB1CC1 (RB1 inducible coiled-coil 1)
- KYNU (kynureninase)
- SLC39A11 (solute carrier family 39 member 11)
- KIRREL1 (kirre like nephrin family adhesion molecule 1)

Decreased expression (100):
VIM HSPA5 IQCJ-SCHIP1 IGFBP3 HSP90B1 FRMD4A AKAP12 GLIS3 DST HMGA2 IER3 ZMYND8 MARCKS CANX TPT1 RAI14 PAPPA PGK1 NAMPT CDH13 VCL DIAPH2 TMSB4X FN1 BICC1
PLIN2 PNRC1 IMMP2L IFIT3 P4HA2 VCAN LDHA BTG1 ABCA1 SLC38A1 RPS24 TPM4 AHNAK MAGI2 IFI6 SCD IFI16 RRBP1 ATRX SFRP1 TANC2 SOX5 NRN1 TMSB10 AFF3
EXT1 PARP14 FRMPD4 ADAM12 INHBA ACSL4 ARFGAP3 CALR GBE1 HLA-B SERPINE1 GNAS ZBTB20 PTPRK ERRFI1 AGAP1 ENO1 ARPC2 MORF4L2 IFIT2 PHF3 KDM3A HLA-E UBC ZBTB38
AFF4 LOX NPM1 RIGI CUL4B THBS2 TMEM132D GAPDH SAMD3 TCEAL9 HNRNPU SEMA5A CNTN6 SUPT3H PALLD EFNA5 EIF1 CD164 FAM20C UBE2E2 PSD3 STAT1 ARID1B RPL34 CAVIN1
